CPC005 HCC515 6H-fluocinonide-10.0
Homo sapiens, Enrichr library LINCS L1000 Chem Pert

Set type: genes differentially expressed after treatment with a drug or compound
Resource: https://clue.io/

Up-regulated or higher (92):
APOE, ITGA6, SMNDC1, GLP2R, ARTN, AMZ2, LAP3, AJAP1, OCEL1, BEX4, ACAA2, HS3ST3A1, ARFIP1, TMEM230, B4GALT7, HEXIM1, GIT2, PRCP, HESX1, COPS8, CDYL, ICMT, SKIC2, FRZB, HTR3A,
INVS, C6orf62, AURKA, ALDOA, FAH, ARID5B, COL4A3, CYTH1, GOLGA1, GAPDH, REEP4, LGI1, DNAJA2, CLEC7A, HEMK1, BUB1, PIP, LOC100508797, COPZ2, WIPF2, NTRK2, BTBD2, CDC14B, IL16, CTSE,
ADGRG1, ATF4, RNF34, CLEC1B, ADRA1A, GINS2, CSK, PGM1, C11orf71, CCDC59, NHLRC2, AMPD3, OR10J1, GSAP, TRIM13, ALDH9A1, ENDOU, HLA-DRA, CLOCK, CARHSP1, ADA, ABHD2, PAQR4, ANXA7, APMAP,
NPEPL1, CCNB2, FAM184A, CCND2, BCAP29, PFKL, PIP4K2A, NPHP4, INTS1, PROM1, ITGA5, COPZ1, EHD1, RREB1, RACGAP1, ATP6V0E1, PRDX1

Down-regulated or lower (77):
INO80B BTD GALE ACSBG1 PTMA ATP6V1C1 XBP1 MYO10 NABP1 CEP290 CLDN7 ITPR3 PKP3 SNHG20 BMP7 CD8B ATP2B3 SEC61A2 TNFRSF25 CRBN KRT31 TFAP2A DBH ATP6V0A1 ADSL
CRYGC CCL18 ERAP1 JPT2 CCKAR FDFT1 RAC2 CPA2 BIN3 CLCN7 APEH ERLIN1 GPR65 CACYBP SYK CREM PGRMC1 FOXM1 BCAR3 CHRNG ARHGAP26 INHBE CIB2 CDK13 ABCA6
TCERG1 CDV3 RBM8A MPP3 DCAF11 ARHGAP25 LRTM1 ATXN7L1 ADK CGGBP1 OSBPL7 MELK CREB1 SNTB2 CDC42 CAP2 ULK2 CARMIL1 CDHR1 CTTN CCHCR1 BABAM2 MEAK7 SH3BP5 NTRK2
HUNK ABCA5
